Organism: Homo sapiens
Source: Enrichr library LINCS L1000 Chem Pert
Set type: genes differentially expressed after treatment with a drug or compound
Resource: https://clue.io/

Up-regulated or higher (111):
ABCA5, ABCA6, ABHD2, ACSBG1, ADCYAP1, AKAP13, AKT1, ALG8, ALMS1, ALOX5AP, AP2S1, APEH, APOC1, ARHGAP22, ARHGAP6, ARID4B, ARL4A, ARPC2, ASB4, ASMTL, ASRGL1, ATG12, ATG9A, ATP6V0A1, ATXN10,
BAP1, BMP15, BMP7, BNC2, CAPG, CCL25, CDADC1, CDC40, CDC42EP1, CDHR1, CDKN2D, CEP85, CFH, CHMP6, CLCNKB, CORIN, CPD, CREB3L1, CREBL2, CTNND2, CYP2R1, DCAF11, DDB1, DDB2, DICER1,
DNAJB2, DPM2, DR1, EDAR, EMC7, ENDOU, ERLIN1, ETF1, FAIM, FOXC2, FOXI1, FOXRED2, GCAT, GNL3L, GOLGA2, GOLPH3, GPER1, GYS1, HADHA, HOMER2, HTR5A, HUNK, HUS1, IFT74, IL21R,
IMPG1, INHBE, INPP5D, IPO4, ITGA4, ITSN2, JPT2, KCNK1, LHCGR, LOC100170939, MPC2, MVB12B, NFYA, NOS3, NOX4, NPAT, NR1H2, NRL, NTRK2, OAT, P4HTM, PAX4, PLCE1, PPP1R14B, RAD50,
RERE, SMC1A, SYK, TCP10L, TCP11L1, TLE6, UBE2C, UBQLN2, WWC2, XBP1, ZNF589

Down-regulated or lower (87):
ACADL, ADAMTS2, ADGRB3, ALDOA, AMT, APRT, ARFIP1, ARHGAP15, ARHGAP33, ARRB2, ASB1, ATP2B2, ATP8B2, BAD, BCL6, BHLHE40, C2CD2, CALM3, CALR, CAPN1, CCL5, CCNP, CD14, CD27, CD33,
CD8B, CDKL5, CDSN, CES3, CHRNG, CLEC7A, CLTCL1, CMPK1, CNIH1, CPNE3, CRYZ, CXXC1, CYP2A7, DAXX, DEGS1, DENND2D, DENR, DHRS7, DUSP22, DUSP3, FERMT2, G3BP2, GFI1B, H2BC8, HAUS6,
HBB, HCG4, HPCAL4, ICAM3, IFRD2, ITGB3, KDSR, KIFBP, LAMA3, LSR, MYL9, NCK2, NIBAN1, NR2F6, NRIP1, NTRK2, PAK4, PMPCA, PNLIPRP2, POU2F1, PRKACA, RARB, RETREG2, RRP12, ST3GAL6,
STAT5B, TIMM17B, TP53BP2, ZMYM2, ZNF783, ZNF787, ZNF79, ZNF862, ZNHIT2, ZNHIT3, ZNHIT6, ZSCAN12

Set: CPC012 ASC 24H-BRD-K81795824-10.0
